MD-II-051
Homo sapiens, Enrichr library LINCS L1000 Chem Pert Consensus Sigs

Set type: genes differentially expressed after treatment with a drug or compound
Resource: https://maayanlab.cloud/sigcom-lincs/#/Download

Up-regulated or higher (244):
ABCA8, ABCG2, ABHD3, ABHD4, ADA2, ADK, ADM, ADRM1, AHCYL2, AHSA1, AKR1C1, AKR1C2, ANKRD10, ANKRD12, AQP3, AQP8, ARC, ASNS, ATF3, ATF4, ATP6V0B, ATP6V1G1, BAG2, BAG3, BCAS2,
BRD2, BRD4, BTG1, BTG3, CA4, CACYBP, CBR3, CCDC59, CCT2, CD14, CD163, CDKN1A, CDO1, CEACAM7, CEBPA, CHAC1, CHI3L1, CHI3L2, CHORDC1, CKS2, CLCA4, CLDN10, CLEC3B, CLU, CNOT4,
COL2A1, COL6A2, COQ10B, CPM, CREB3L2, CRYAB, CSRP2, CTH, CTR9, CTSL, CTSZ, CXCL8, DDIT3, DDIT4, DDX39A, DKK1, DKK4, DLX2, DLX5, DNAJA1, DNAJB1, DNAJB4, DNAJB9, DNAJC2, DNTTIP2,
DUSP2, DYNC1LI1, EDN3, EDNRA, ELF5, FABP5, FOS, FOSB, FOSL1, FTH1, FXR1, FZD10, GADD45A, GADD45B, GAL, GCLM, GEM, GLA, GLRX2, GMFG, GNAS, GOLT1B, GPX7, GTF2B, GULP1,
HBP1, HERPUD1, HEY1, HLA-DQA1, HMOX1, HSP90AA1, HSP90AB1, HSPA13, HSPA1A, HSPA5, HSPA6, HSPA8, HSPB8, HSPD1, HSPE1, HSPH1, HTATIP2, ID1, ID3, IER5, IFI30, IFRD1, IL6R, ING3, ISG20,
ITM2A, JMJD6, JUN, JUNB, KCMF1, KCTD5, KIF14, KLF10, KLHL21, KRT5, LAPTM5, LTF, LYPD3, MAFB, MAFG, MAP2, ME1, MED17, MLLT11, MPZL2, MRPL18, MS4A12, MSX1, MT1M, MZB1,
NAMPT, NEFH, NELL2, NEU1, NOSIP, NOTCH3, NR1H2, NR4A1, NR4A2, NUP58, NVL, NXF1, ODC1, OSER1, P2RX5, PELI1, PIR, PMAIP1, PPP1R15A, PROM1, PSMA1, PSMA7, PSMB7, PSMC2, PSMC4,
PSMD11, PSMD12, PSMD14, PTN, PTS, RAE1, RBM15, RBM34, RGCC, RGS16, ROBO1, RPF1, RSRC2, SAT1, SERPINA3, SERPING1, SERPINH1, SF1, SFN, SFTPB, SIK1, SLC20A1, SLC3A2, SLC7A11, SLIT2,
SOD1, SOWAHC, SPAG9, SPARCL1, SQSTM1, STAM, STIP1, STT3A, STX18, TALDO1, TCP1, TDP2, TENM1, TENT5A, TENT5C, TEX10, THBD, TMEM41B, TRA2B, TRIM36, TRPS1, TSPYL2, TUBD1, TWIST1, TXN,
TXNL1, TXNL4B, TXNRD1, UAP1, UBB, UCHL1, UCHL3, UGDH, USP47, USPL1, UTP11, ZBTB43, ZC3HAV1, ZEB1, ZFP36, ZIC1, ZNF331, ZNF394, ZNF473

Down-regulated or lower (248):
ABLIM1, ACKR3, ACOX2, ACP6, ACSF2, ACSL1, ADA, ADD3, ADGRG6, AGRN, AGT, AHNAK2, AHR, AKR7A2, ALB, ALCAM, ALDH1B1, ALOX5, ANXA3, AOX1, AP1G2, APMAP, APOA1, APOD, AREG,
ARHGAP29, ASB13, ASPH, ATXN1, AUTS2, B4GALT5, B4GAT1, BCL2A1, BCL2L1, BTBD3, C2CD5, C7, CA9, CALB1, CALD1, CAST, CBR4, CBY1, CCDC85B, CCL17, CCL20, CCNA2, CCND2, CDC42EP3, CEACAM5,
CEACAM6, CETN2, CFD, CILP, CKB, COG2, CPA3, CPOX, CPS1, CRISP3, CRYBG1, CSTA, CTSC, CTSH, CYB5A, CYP3A5, DAAM1, DACH1, DAPK1, DCK, DCPH1, DDB2, DGLUCY, DHCR24, DHRS2,
DKK3, DMXL2, DNAJA3, DPYSL2, DPYSL3, DRAM1, DUOX2, EIF1AY, ENO2, ENPP4, EPB41L4B, EPHB2, ERBB4, EREG, ERLIN2, F13A1, F2R, F3, F5, FDXR, FGF13, FGFR3, FKBP1B, FLNB, FST,
GALC, GALNT11, GALNT12, GALNT6, GAS7, GATA6, GATM, GCA, GDF15, GINS1, GPD1L, GPR37, GSTM3, HAUS4, HBB, HCFC1R1, HMG20B, HMGCS2, HOPX, HSD11B1, HSPG2, IARS2, ICMT, IGFBP2, IGFBP3,
IL1RN, IL33, IMP3, INPP5A, KDM5D, KRT7, L1TD1, LAMC1, LGALS1, LGR5, LIG1, LOXL1, LRIG1, LYZ, MARCKSL1, MEIS1, MLPH, MMD, MREG, MRPL33, MRTFB, MST1, MTMR11, MX2, MXRA7,
MYB, MYRF, NACC2, NBEAL2, NCF2, NEDD9, NPTN, NPY, NUDT6, OLFM4, ORAI3, OXLD1, PALLD, PAN2, PAQR4, PBX1, PCNA, PCP4, PCYOX1L, PDGFC, PDSS2, PEX11B, PIK3C2B, PKIG, PLXNB1,
PLXNB2, PNMA2, PPP3CA, PRKAR2B, PRSS23, PRSS3, PXDN, PYGB, QPCT, RASGRP1, RASSF2, RBM47, REG1A, REG3A, RGS13, RHOBTB3, RIN2, RNF128, RNF167, RPS4Y1, S100A12, S100A8, SCNN1A, SEC23A, SEMA3A,
SEPHS1, SERPINE2, SFXN3, SH3BGRL, SLC12A2, SLC24A3, SLC25A11, SLC25A4, SLC44A4, SORD, SORL1, SOX4, SPINK1, SPINK4, SPOCK1, SPON1, SRD5A1, SRP9, ST6GALNAC5, SULT1C2, SVIL, TCN1, TFF1, TFF3, TFRC,
TIMM9, TKTL1, TLR4, TM7SF2, TMEM45A, TMEM63A, TNFSF10, TNIK, TNNT1, TNS3, TOX3, TRIM22, TYR, TYRP1, UGT2B15, UGT2B28, UPK1B, VSNL1, XPNPEP1, ZCCHC24, ZDHHC11, ZMAT3, ZNF185
